# CPC019 HT29 6H-BRD-K67870070-10.0

Organism: Homo sapiens
Source: Enrichr library LINCS L1000 Chem Pert
Set type: genes differentially expressed after treatment with a drug or compound
Resource: https://clue.io/

Up-regulated or higher (65):
ABCA5, ACOX3, ALOX5AP, ANKRA2, AOAH, APOE, ARHGAP28, ASIC2, ASMTL, ATP11A, ATP2B3, BABAM2, BAP1, BATF, C1QA, C1QB, CA12, CACNG4, CAPN6, CAPZA2, CCDC6, CCL18, CCL5, CCR9, CENPS,
CEP131, CLN8, CMKLR1, COPZ2, CREB1, CUL4B, CUL5, DNAI2, DPM2, DSG2, EHMT1, EP400, EPPK1, EPS8L1, FGF5, GNB2, GTSE1, HCN2, HEBP1, HLF, HLTF, IKBKB, IKBKE, ITPR1, JPT2,
NAXD, NFATC3, NOTCH1, P4HTM, PGRMC1, PIGB, R3HDM4, RAD51C, RBM48, RFC5, SH3BP5, STUM, TCERG1, TSC22D3, UBE2J1

Down-regulated or lower (24):
- MAP2K2 (mitogen-activated protein kinase kinase 2)
- HMBS (hydroxymethylbilane synthase)
- AGRN (agrin)
- PLSCR2 (phospholipid scramblase 2)
- AGER (advanced glycosylation end-product specific receptor)
- OXCT1 (3-oxoacid CoA-transferase 1)
- APEH (acylaminoacyl-peptide hydrolase)
- PRUNE1 (prune exopolyphosphatase 1)
- CLCNKB (chloride voltage-gated channel Kb)
- SLC29A1 (solute carrier family 29 member 1 (Augustine blood group))
- MAPKAPK2 (MAPK activated protein kinase 2)
- BIRC3 (baculoviral IAP repeat containing 3)
- NR0B2 (nuclear receptor subfamily 0 group B member 2)
- ODR4 (odr-4 GPCR localization factor homolog)
- ABI2 (abl interactor 2)
- CYP2A7P1 (cytochrome P450 family 2 subfamily A member 7 pseudogene 1)
- BMAL1 (basic helix-loop-helix ARNT like 1)
- NCR3 (natural cytotoxicity triggering receptor 3)
- NR0B1 (nuclear receptor subfamily 0 group B member 1)
- ITGB4 (integrin subunit beta 4)
- GAL (galanin and GMAP prepropeptide)
- FZD9 (frizzled class receptor 9)
- LDLRAP1 (low density lipoprotein receptor adaptor protein 1)
- COPS7B (COP9 signalosome subunit 7B)
